# SCARA5_Down Expression_GSE32323_611_human_Colorectal Cancer Cell lines

Organism: Homo sapiens
Source: Harmonizome dataset GEO Signatures of Differentially Expressed Genes for Gene Perturbations
Set type: gene perturbation
Association: gene-gene associations by differential expression of gene A following perturbation of gene B
Measurement: gene expression by microarray

Increased expression (229):
IL1R2, PCA3, C7, FGG, PRND, TCEAL3, FLJ31715, OPRM1, RBM24, SPINK4, SLC4A1, GHR, MUC2, COL20A1, CD19, TLCD5, NR4A2, ALMS1P1, CDC14A, HLA-A, ST6GALNAC6, RCSD1, TPSB2, PLCH1-AS1, VLDLR,
C3, NMRAL2P, RPS4Y1, LOC340017, LOC729506, H6PD, PRLH, WDR5, RASGRP3, SCNN1B, XAB2, IL17A, SPTSSB, PSMB5, CLCA1, TGFBR3, SRPX, CCL19, FNDC9, LOC152274, TP53INP2, PYY, ENDOD1, ENPP1, SPINK5,
NAALAD2, SRSF10, KLHL13, KRAS, SLC16A14, PCDH11X, ASB14, OR7E19P, LINC01398, LOC101927735, ADH1B, G6PC1, LOC100505622, SCGB2A1, RPS15A, INTS9, ARRDC1, TANGO6, LINC00911, UGT2B17, PRKAR2B, INSL5, SPON1, KCTD17, WFDC9,
KDM5D, REG4, SYNE3, TCL1A, CCDC15, RPL5, SMARCD2, ADAMDEC1, CCL23, CHP2, RHBDD1, FGFBP1, CORT, SLCO4C1, TNFRSF17, HRCT1, CERK, FGF13-AS1, RAC2, CHGA, OR5P3, PMF1, CXCL13, IGKV1OR2-108, SPTLC2,
EIF1AY, PDCD11, GOSR2, BNC1, CPA3, RFLNA, MT1G, CLU, SLC60A1, HMGB2, SCG2, OR10R2, FFAR4, SCN1A, LOC400568, FAM106A, H2BC3, HPD, IGHM, CA7, RTL8C, PRAC1, TUT7, ATL3, PPY2P,
ITLN1, ITM2A, GPX3, SCGN, TCF24, ABCG2, SST, LINC00906, LEFTY1, TNK2-AS1, GVINP1, ZBTB46-AS1, ST6GAL2, TSNAXIP1, DPP10-AS1, CMTM1, PROS1, WFDC11, NCOR2, TOX2, CFH, PSMA6, ZG16, OGN, RGS2,
FRY-AS1, SGK1, LOC101928837, CDRT15L2, MAMDC2, FGF13, CAPN9, PTCH2, FDCSP, LINC00261, DCDC2B, FAM171A1, GCG, IGLV1-36, VIP, TTI2, P2RY14, MMP28, PKMYT1, BEST2, DUSP5, CNTN3, AMER3, TMEM100, NKX2-3,
MAP3K9, GUCA2B, PCSK5, GSK3A, DHRS11, APOBEC2, CLEC3B, PHLPP1, ANO5, LOC101927043, TSPAN7, LTF, CHST5, ACSBG1, ADIPOQ, LIPJ, CHCHD10, LGALS2, SPIB, TMEM61, TMEM150C, VTA1, CXCR4, LINC00462, PMM2,
LOC646548, LINC01210, IGLL3P, DPP10, CXCL12, LINC00682, BEST4, RFX6, OR2W1, SCNN1G, ARMC12, ZP2, KIT, AJAP1, DDX11L2, DPPA5P4, ZFR2, SHISA7, BEX4, THEM5, CHRDL1, SCARA5, CLDN8, C1QTNF1-AS1, CDNF,
PFN1, THRB, MEIS3P1, BCHE

Decreased expression (238):
ABCB11 ACO1 ADAD2 ADAMTS4 AGFG1 AJUBA APOBEC1 AQP8 ASAH1 ASCL2 AZGP1 BMP4 BST2 C2CD4A CALB1 CASTOR3P CCDC88C CCL24 CDH3 CDH8 CEL CEND1 CEP95 CFAP263 CFI
CHRD CLCA3P CLDN1 CLDN2 CLTC CMPK1 CNNM1 COL10A1 COL11A1 COL1A2 COL5A1 COL5A2 COL9A3 CRNDE CST1 CTHRC1 CTSV CTTNBP2 CXCL1 CXCL10 CXCL11 CXCL3 CXCL9 DEFA5 DLEC1
DMWD DNAAF11 DNAH11 DUOX2 EGFL6 ENC1 EPB41 EPHX4 EPSTI1 ERP27 FAM170A FAM220A FAM228A FAM3B FAP FCGR3B FLRT3 FMO9P FOXB1 FOXQ1 GAPDHP62 GHRH GNA15 GNB3 GPR25
GPR31 GREB1 GRHL3 GRP GSDMC GSPT1 GZMB HAX1 HIPK4 HOGA1 HRK HSPA9 HYAL1 IFI16 IFI27 IFI44 IFI44L IFI6 IFITM1 IGFBP2 IL7 INHBA IQSEC2 ISG15 KCNH1
KDM4B KIF11 KIFC3 KIR2DL1 KIR2DL5A KLK10 KLK6 KRT6A KRT6B KRT77 KRT80 KRTAP5-9 LAPTM4A LAT2 LBP LCK LCN2 LENEP LGR5 LGR6 LINC00661 LINC01180 LOC100287210 LOC101927348 LOC145783
LOC286238 LOC338620 LOC390705 LOC440149 LOC645261 LOC647070 LPP-AS2 LRP4 MACC1 MARK4 METTL21EP MLLT3 MMP1 MMP10 MMP12 MMP3 MMP7 MON2 MTCP1 MXRA5 MYBPC2 MYOZ3 NCF2 NFE2L3 NMU
OLFM4 OR10H1 OSBPL3 PALD1 PDS5A PDZK1 PDZK1IP1 PHOX2A PHRF1 PITX2 PLAU PLCB4 PMAIP1 PODXL POGZ POLA2 PPBP PPOX PPP1R3A PPP2R5C PRAP1 PSMB9 PSTPIP2 PTCD3 PXT1
RASSF10 RC3H2 REG1B RNF183 RNF31 RNF43 RPL41 RSAD1 RUVBL2 SARS1 SCG5 SEL1L3 SFPQ SFRP4 SHC1P1 SHISA2 SINHCAF SLC22A15 SLC25A22 SLC35D3 SLC7A5 SLCO1B3 SNHG29 SPATA21 SPINK13
SPO11 SPON2 SPP1 STC2 STEAP1 SULF1 SYN1 TALDO1 TARP TAS2R45 TBC1D25 TCN1 TGIF2LY THBS2 TMCO5A TMEM14B TMEM183A TMEM86A TPTE2P1 TRAV12-2 TRIB3 TRIM59 TRO TSTD2 UBA7
UBE2L6 USP21 VAC14 VSNL1 WDR47 WNT2 WNT5A XKR8 ZBTB37 ZIC2 ZNF595 ZNF600 ZW10

Study: GSE32323
Link: http://www.ncbi.nlm.nih.gov/geo/query/acc.cgi?acc=GSE32323
